Gene list: CPC020 A549 6H-5-azacytidine-10.0
Species: Homo sapiens
Database: Enrichr library LINCS L1000 Chem Pert
Set type: genes differentially expressed after treatment with a drug or compound
Resource: https://clue.io/

Up-regulated or higher (130):
- ABAT (4-aminobutyrate aminotransferase)
- ABCA6 (ATP binding cassette subfamily A member 6)
- ABCD3 (ATP binding cassette subfamily D member 3)
- ADCY2 (adenylate cyclase 2)
- ADH5 (alcohol dehydrogenase 5 (class III), chi polypeptide)
- AGAP2 (ArfGAP with GTPase domain, ankyrin repeat and PH domain 2)
- AKAP13 (A-kinase anchoring protein 13)
- AKR1B1 (aldo-keto reductase family 1 member B)
- ANP32A (acidic nuclear phosphoprotein 32 family member A)
- AP2S1 (adaptor related protein complex 2 subunit sigma 1)
- APEH (acylaminoacyl-peptide hydrolase)
- APOC4 (apolipoprotein C4)
- AQP1 (aquaporin 1 (Colton blood group))
- AQP8 (aquaporin 8)
- ARHGAP25 (Rho GTPase activating protein 25)
- ARHGAP33 (Rho GTPase activating protein 33)
- ARHGAP35 (Rho GTPase activating protein 35)
- ASB4 (ankyrin repeat and SOCS box containing 4)
- ASGR2 (asialoglycoprotein receptor 2)
- ASMTL-AS1 (ASMTL antisense RNA 1)
- ASRGL1 (asparaginase and isoaspartyl peptidase 1)
- ATF5 (activating transcription factor 5)
- ATP2B1 (ATPase plasma membrane Ca2+ transporting 1)
- ATP5F1C (ATP synthase F1 subunit gamma)
- ATXN1 (ataxin 1)
- BAP1 (BRCA1 associated deubiquitinase 1)
- BCR (BCR activator of RhoGEF and GTPase)
- BLK (BLK proto-oncogene, Src family tyrosine kinase)
- BRCA2 (BRCA2 DNA repair associated)
- BTF3P11 (basic transcription factor 3 pseudogene 11)
- C11orf71 (chromosome 11 open reading frame 71)
- C2CD5 (C2 calcium dependent domain containing 5)
- C5 (complement C5)
- CA4 (carbonic anhydrase 4)
- CACNG4 (calcium voltage-gated channel auxiliary subunit gamma 4)
- CACNG5 (calcium voltage-gated channel auxiliary subunit gamma 5)
- CALU (calumenin)
- CARMIL1 (capping protein regulator and myosin 1 linker 1)
- CASP1 (caspase 1)
- CASP10 (caspase 10)
- CASP6 (caspase 6)
- CAV1 (caveolin 1)
- CAV2 (caveolin 2)
- CBLL1 (Cbl proto-oncogene like 1)
- CCDC59 (coiled-coil domain containing 59)
- CCKBR (cholecystokinin B receptor)
- CCL18 (C-C motif chemokine ligand 18)
- CCL25 (C-C motif chemokine ligand 25)
- CCR9 (C-C motif chemokine receptor 9)
- CD40 (CD40 molecule)
- CDH3 (cadherin 3)
- CDHR1 (cadherin related family member 1)
- CDK5R1 (cyclin dependent kinase 5 regulatory subunit 1)
- CENPN (centromere protein N)
- CEP76 (centrosomal protein 76)
- CLDN7 (claudin 7)
- COPZ2 (coat protein complex I subunit zeta 2)
- COQ8A (coenzyme Q8A)
- CREB1 (cAMP responsive element binding protein 1)
- CRLF2 (cytokine receptor like factor 2)
- CROCC (ciliary rootlet coiled-coil, rootletin)
- CSTF2T (cleavage stimulation factor subunit 2 tau variant)
- CYP20A1 (cytochrome P450 family 20 subfamily A member 1)
- CYSLTR2 (cysteinyl leukotriene receptor 2)
- DCAF10 (DDB1 and CUL4 associated factor 10)
- DLEC1 (DLEC1 cilia and flagella associated protein)
- DNAH9 (dynein axonemal heavy chain 9)
- DOCK6 (dedicator of cytokinesis 6)
- DUS2 (dihydrouridine synthase 2)
- EHD2 (EH domain containing 2)
- EMC7 (ER membrane protein complex subunit 7)
- EN1 (engrailed homeobox 1)
- EPOR (erythropoietin receptor)
- ERG (ETS transcription factor ERG)
- ERLIN1 (ER lipid raft associated 1)
- FBXL12 (F-box and leucine rich repeat protein 12)
- FBXO9 (F-box protein 9)
- FLOT1 (flotillin 1)
- FMO2 (flavin containing dimethylaniline monoxygenase 2)
- GALNS (galactosamine (N-acetyl)-6-sulfatase)
- GARRE1 (granule associated Rac and RHOG effector 1)
- GJB3 (gap junction protein beta 3)
- GOSR2 (golgi SNAP receptor complex member 2)
- GRID2 (glutamate ionotropic receptor delta type subunit 2)
- GRIK1 (glutamate ionotropic receptor kainate type subunit 1)
- H4C4 (H4 clustered histone 4)
- HCFC2 (host cell factor C2)
- HDAC6 (histone deacetylase 6)
- HDGFL3 (HDGF like 3)
- HEMK1 (HemK methyltransferase 1, mitochondrial release factors N(5)-glutamine)
- HNF4G (hepatocyte nuclear factor 4 gamma)
- HNRNPAB (heterogeneous nuclear ribonucleoprotein A/B)
- HSD17B11 (hydroxysteroid 17-beta dehydrogenase 11)
- HSF1 (heat shock transcription factor 1)
- ITCH (itchy E3 ubiquitin protein ligase)
- JPT2 (Jupiter microtubule associated homolog 2)
- KCND2 (potassium voltage-gated channel subfamily D member 2)
- KIF5C (kinesin family member 5C)
- L1CAM (L1 cell adhesion molecule)
- L1TD1 (LINE1 type transposase domain containing 1)
- LAMB4 (laminin subunit beta 4)
- LINC00597 (long independently transcribed non-coding RNA 597)
- MNAT1 (MNAT1 component of CDK activating kinase)
- NOS3 (nitric oxide synthase 3)
- NPC1 (NPC intracellular cholesterol transporter 1)
- NRP1 (neuropilin 1)
- PAX8 (paired box 8)
- PCLAF (PCNA clamp associated factor)
- PHKB (phosphorylase kinase regulatory subunit beta)
- PLXND1 (plexin D1)
- POLR1HASP (POLR1H antisense, pseudogene)
- PRCP (prolylcarboxypeptidase)
- PRKAR1B (protein kinase cAMP-dependent type I regulatory subunit beta)
- QTGAL (queuosine-tRNA galactosyltransferase)
- RAB27A (RAB27A, member RAS oncogene family)
- REX1BD (required for excision 1-B domain containing)
- RREB1 (ras responsive element binding protein 1)
- SLC26A1 (solute carrier family 26 member 1)
- SLC27A3 (solute carrier family 27 member 3)
- SMNDC1 (survival motor neuron domain containing 1)
- SNCA (synuclein alpha)
- SPEN (spen family transcriptional repressor)
- TMT1A (thiol methyltransferase 1A)
- TRIM13 (tripartite motif containing 13)
- UBE2C (ubiquitin conjugating enzyme E2 C)
- UBQLN2 (ubiquilin 2)
- URI1 (URI1 prefoldin like chaperone)
- XPNPEP1 (X-prolyl aminopeptidase 1)
- ZNF839 (zinc finger protein 839)
- ZPBP (zona pellucida binding protein)

Down-regulated or lower (48):
- KNG1 (kininogen 1)
- CYP2A7P1 (cytochrome P450 family 2 subfamily A member 7 pseudogene 1)
- DECR2 (2,4-dienoyl-CoA reductase 2)
- SESN1 (sestrin 1)
- EML3 (EMAP like 3)
- ALDOA (aldolase, fructose-bisphosphate A)
- IGHM (immunoglobulin heavy constant mu)
- HTR5A (5-hydroxytryptamine receptor 5A)
- KCNK10 (potassium two pore domain channel subfamily K member 10)
- PYY (peptide YY)
- CENPC (centromere protein C)
- ANKRA2 (ankyrin repeat family A member 2)
- SLCO5A1 (solute carrier organic anion transporter family member 5A1)
- KCNK7 (potassium two pore domain channel subfamily K member 7)
- C2CD2 (C2 calcium dependent domain containing 2)
- HSPA13 (heat shock protein family A (Hsp70) member 13)
- ASS1 (argininosuccinate synthase 1)
- TP53BP1 (tumor protein p53 binding protein 1)
- CD58 (CD58 molecule)
- DNMT1 (DNA methyltransferase 1)
- ENPP1 (ectonucleotide pyrophosphatase/phosphodiesterase 1)
- CDC42 (cell division cycle 42)
- BABAM2 (BRISC and BRCA1 A complex member 2)
- COL4A1 (collagen type IV alpha 1 chain)
- HFE (homeostatic iron regulator)
- TAPBPL (TAP binding protein like)
- LAX1 (lymphocyte transmembrane adaptor 1)
- SFRP1 (secreted frizzled related protein 1)
- SEC61A2 (SEC61 translocon subunit alpha 2)
- WHRN (whirlin)
- CDC14B (cell division cycle 14B)
- LGALS8 (galectin 8)
- CEBPB (CCAAT enhancer binding protein beta)
- LOXL1 (lysyl oxidase like 1)
- CA5BP1 (carbonic anhydrase 5B pseudogene 1)
- HSPH1 (heat shock protein family H (Hsp110) member 1)
- PRAF2 (PRA1 domain family member 2)
- OXCT1 (3-oxoacid CoA-transferase 1)
- ATXN2L (ataxin 2 like)
- MELK (maternal embryonic leucine zipper kinase)
- ARHGDIA (Rho GDP dissociation inhibitor alpha)
- PLPP3 (phospholipid phosphatase 3)
- PGRMC1 (progesterone receptor membrane component 1)
- NOP14-AS1 (NOP14 antisense RNA 1)
- ATP5PO (ATP synthase peripheral stalk subunit OSCP)
- ALG12 (ALG12 alpha-1,6-mannosyltransferase)
- APIP (APAF1 interacting protein)
- KCNK15 (potassium two pore domain channel subfamily K member 15)
